# Il10 KO mouse GSE25095 sample 1539

Organism: Mus musculus
Source: Enrichr library Gene Perturbations from GEO
Set type: genes differentially expressed after knockdown, knockout, mutation or overexpression of the named gene
Resource: http://www.ncbi.nlm.nih.gov/geo/

Up-regulated or higher (259):
Ajuba, Dnajb4, Adam19, Myl1, Hspa1b, Prkar2a, Ssr1, Nebl, Fkbp5, LOC100047604, Cyth3, Tmem45a, Pradc1, Atp8b2, Btbd3, Adam10, Map4k5, 1200016E24RIK, Podxl, Rras2, Rbm18, Hspe1, Acsl4, Tbx4, Mfap2,
Rybp, Slc19a3, Il1rl2, Pcdhb10, Spats2l, Adgra2, Kdelr3, Zkscan3, Cldn18, Ahsa1, Ugdh, Als2cl, Mgarp, Upk3b, 2900097C17RIK, E430024C06RIK, Wdfy3, Mlx, Scd2, Thbs1, Lamc1, Cfap418, Bcl6, Ccdc137, P4ha1,
Piga, Avpr2, Mtmr4, Hspb1, Ak3, Twf1, Zfp639, Sfrp2, Cyp1a1, Trabd, Maf, Mob2, Immt, Bag3, Cldn10, Efnb2, Trib2, Glp1r, Fbxo31, Csrp1, S1pr3, Laptm4a, Sgms1, Dnajb9, Pdgfd,
Herpud1, Nkx2-1, Ubfd1, Rab18, Ahsa2, Nup35, Epas1, Msc, Nampt, Hspd1, Kit, Angpt1, Gm3579, Igfbp5, Tnpo2, Mob1a, Arih1, H2-Q6, Magt1, Twsg1, Dnaja4, Arl4d, Tfpi, Mthfd2, Cd59a,
Zfp146, Ednra, Tmem33, Stat2, Rab6b, Prrc1, Hsp90ab1, Pdia6, Mfap5, Blzf1, Zdhhc5, Banp, Hyou1, Mtmr2, Eif4g1, Ddit4, Pdia4, Dctn4, Armc6, Pcdh18, Ube2g2, Mob4, Pi4k2b, Lmcd1, Slc25a25,
Gem, Gnptab, H3c14, Carhsp1, Inppl1, Saa3, Sdf2l1, Il6st, Pam, Ggcx, Zbtb16, Ntn4, Retreg3, Clstn2, Synpo2, Lsm2, Trim35, Atrn, Smad6, Plxna1, Kcnk1, Dnaja1, 6430706D22Rik, Kpna3, Usp22,
Ghrhr, Areg, Max, Plekha3, Col6a3, Hipk3, Npr3, Adgra3, Sh3rf1, Fgfr3, Cdkn1a, Manf, Nnt, Hspa8, Map3k6, Ccng2, Pycr3, Ccn1, Katnbl1, Stip1, Ralgapa1, Epb41l2, Mest, Noc3l, Bpnt1,
Cant1, Rnf25, Nedd4, Ireb2, Ggta1, Foxf1, Slc22a5, Ctse, Per2, St13, Gprc6a, Sema6d, Errfi1, Gm2223, Ciao1, Vegfc, Siah2, Septin8, Timp1, Kti12, Il10, Msln, Rab5b, Hspb8, Zmym1,
Dgcr8, Sel1l, Ccdc127, Rcan1, Klf15, Sfn, Gucy1a1, C4b, Hspa1a, Brox, Sec24b, Clip2, Plekhf1, Mapk14, Arf2, Ahcyl1, Trak1, Cacybp, Tspyl1, Slpi, Wdfy1, Trappc13, Grb10, Cry1, Tcim,
Ccdc117, Sema3c, Chordc1, Cpeb1, Col4a5, Slc25a24, Cap1, Igtp, Prxl2c, Rora, Cdk6, AW549877, Met, Tgfbr3, Slurp1, Hspa4l, Rbbp4, Lox, Nid2, Dnajb1, Cttnbp2nl, Irgm2, Jag1, Vps35, Tnfrsf25,
Ywhag, Slc6a14, Itga8, Methig1, Trp53rkb, Cldn15, Pus7, Acbd3, Hsph1

Down-regulated or lower (341):
Smc4, Naglu, Synrg, Pola1, Iglv1, Vpreb3, Cygb, Sphk1, Cdk5rap1, S100a4, Pf4, Tnfrsf13c, Cd22, Mical1, Lst1, Jmjd1c, Thoc2, Ptprb, Fyb1, Cbl, Gpd2, Luc7l3, H2-Ob, Cd37, Lrrc23,
Cd28, Hoxb3, Irs2, Rock1, Casp1, Zmym5, Zfp292, Bcl11b, Stk10, Mmp9, Iqgap2, D2Ertd93e, Hmgn5, Gbp7, Marchf7, Smarca4, Fam81a, Mef2c, Slfn1, LOC381765, Secisbp2l, Zfp758, Arhgap45, Spib, Slc27a3,
Kdm5b, Gpsm3, Zbtb11os1, Gsap, Ptpn22, Pard3b, Cd8b1, Zfp51, Slc25a53, Tex15, Stk25, Cd19, Igkv6-23, Prkcb, Tsc22d1, Kcnh1, Pbrm1, Ms4a4c, Ier5l, Hnrnpd, Ms4a4b, Kmt2c, Lats2, Ggnbp2, Gm16136,
Phxr1, Gimap7, Oas3, Nkg7, Cr2, Retnla, Atxn7, Klra3, Evi5, Pfdn1, Tnfrsf13b, Lrp6, Ppara, Klrd1, Wnk1, Rasal2, Casp4, Sycp1, D18ERTD232E, Ptprcap, Spa17, H2ac23, Camk1d, LOC433053, Coro1a,
Trim59, Npm3-ps1, Bst1, Map3k1, Trpv2, Scara3, Zfp960, Rnasel, Ms4a6b, Bbx, Ddx6, Etl4, Ces2g, P2ry6, Nipbl, Ccl12, Ms4a6c, Stap1, Igkv12-46, Tent5c, Cckar, Bcl9, Tcea3, Cntln, Smarcc1,
AI504432, Meig1, Tnpo3, Rep15, Haao, Susd4, Ltb, D9Ertd306e, Ago2, Gimap3, Ash1l, H2-Oa, Ppbp, Esf1, Zfp825, Luc7l2, Zbtb22, Stk4, Tns1, Hvcn1, Ccdc88a, Cwc27, Hcls1, Cntn1, GM19586,
Lipa, Slc38a1, Cd180, Gm14326, Zfhx3, Zfp395, Lrrc8a, Mak, Spata13, Snhg11, Trps1, Bckdhb, Ighv14-2, Arap2, Anpep, Clec2d, Tnfaip8, Tnxb, Pik3cg, Airn, Pstpip1, Phxr4, Chm, Mettl22, Kmt2e,
Satb1, Haus3, Chi3l1, Xlr4c, Cd79b, Dek, Arglu1, Ptprc, Rfx2, Xlr3b, Arhgef3, Igsf6, Arl6, Hacd4, Abca4, Evi2b, Phactr1, Las1l, Ktn1, Ppig, Dhx36, Washc4, Csnk1g1, Ngef, Gtf2h1,
Ndel1, Parn, N4bp1, Kcnj15, Igh-VJ558, Map4k1, Gsk3b, Sycp3, Atm, Sell, Zbtb20, Diaph2, Fam20c, Pakap, Frrs1, Ly86, Cyfip2, Resf1, Cep290, Adipoq, Kdm5a, Nrip1, Tipin, Gm4076, Ccdc88c,
Btk, Cd52, Sash3, Pof1b, S100a9, Dtx1, Bex2, Adrb1, Spen, St8sia2, Blnk, Xrn1, 2700079J08Rik, Was, Gata3, Tspan32, Sh3bp1, Rsph1, Srek1, Spi1, Crtc3, Gm19980, Clec7a, Zmynd10, Zfp810,
Ccr7, Nfib, Wnt7a, Cxcr5, Mcm6, Ttc28, 6720475J19Rik, Akap9, Thy1, Mtmr7, Prg4, Clec1b, LOC100505062, Nfe2, Zswim6, Cirbp, Med16, Tnrc6b, Atp2a1, Ifitm6, Klra8, Gypa, Cd72, Ly9, Cd3d,
Ptk2b, Dock2, Mir142, Cd300lf, Ifi209, Bach2, Ankhd1, Tcf4, Midn, Ncf4, Tlr1, Mndal, Arhgef1, Ccr6, Stat4, Erdr1x, Plcg2, Vps37a, Cfap184, Tmem80, Ebf1, Ltf, Lpgat1, Nop58, Cd2,
Blk, Mki67, Zfp932, Pou2af1, Agr3, St8sia4, Gtf3c5, Kmo, Mpeg1, Rhoh, Gm7536, S100a8, Cd79a, Glcci1, Ccr2, Kplce, Fcrla, Kif5b, Tjp3, Parp4, Erbin, Exosc8, BC003331, Fzd4, Rell1,
Zeb2, Ift74, Fcer2a, 4933415E08Rik, Igkv8-30, Akna, Ccnd1, Ms4a1, Ar, Tasor2, Tpr, Alcam, Ly6d, Arid5b, Slc28a2, Irag2

Study: GSE25095
